Organism: Homo sapiens
Source: Enrichr library LINCS L1000 Chem Pert
Set type: genes differentially expressed after treatment with a drug or compound
Resource: https://clue.io/

Up-regulated or higher (33):
ALDOB AMZ2 ANK1 APOO ARHGEF6 ASRGL1 B3GALT1 BBX BNC2 BSPRY BTF3P11 CEP97 CLN3 EP300 ERGIC3 ERLIN1 GOLGA1 HSPH1 IGHM ITGA5 LOXL1 MELK NREP PKLR POLD4
PSMA7 PTK2B SDHB SLC27A3 TMEM258 TSKU UBE2C ZNF586

Down-regulated or lower (38):
- ARID5B (AT-rich interaction domain 5B)
- PCM1 (pericentriolar material 1)
- RBM6 (RNA binding motif protein 6)
- BHLHE40 (basic helix-loop-helix family member e40)
- GH1 (growth hormone 1)
- ERAP1 (endoplasmic reticulum aminopeptidase 1)
- B4GALT3 (beta-1,4-galactosyltransferase 3)
- DCAF6 (DDB1 and CUL4 associated factor 6)
- DHRS2 (dehydrogenase/reductase 2)
- FGA (fibrinogen alpha chain)
- ADAMTS7 (ADAM metallopeptidase with thrombospondin type 1 motif 7)
- GZMK (granzyme K)
- ATF5 (activating transcription factor 5)
- AQP1 (aquaporin 1 (Colton blood group))
- OR2B2 (olfactory receptor family 2 subfamily B member 2)
- RAP1GAP (RAP1 GTPase activating protein)
- CARMIL1 (capping protein regulator and myosin 1 linker 1)
- ABCA6 (ATP binding cassette subfamily A member 6)
- PPP2R5B (protein phosphatase 2 regulatory subunit B'beta)
- CD63 (CD63 molecule)
- PRAF2 (PRA1 domain family member 2)
- GATA2 (GATA binding protein 2)
- AHR (aryl hydrocarbon receptor)
- GFPT2 (glutamine--fructose-6-phosphate transaminase 2)
- DLEC1 (DLEC1 cilia and flagella associated protein)
- KIF14 (kinesin family member 14)
- HNRNPH3 (heterogeneous nuclear ribonucleoprotein H3)
- INPP5D (inositol polyphosphate-5-phosphatase D)
- ARMH3 (armadillo like helical domain containing 3)
- TMCO1 (transmembrane and coiled-coil domains 1)
- USP6NL (USP6 N-terminal like)
- CAPRIN1 (cell cycle associated protein 1)
- ATF1 (activating transcription factor 1)
- TRPM3 (transient receptor potential cation channel subfamily M member 3)
- NPAS2 (neuronal PAS domain protein 2)
- CALU (calumenin)
- ABCA5 (ATP binding cassette subfamily A member 5)
- CAPNS1 (calpain small subunit 1)

Gene set: CPC006 PC3 6H-mln4924-11.1
